Gene set: LDLRAD3
Species: Homo sapiens
Database: Harmonizome dataset LINCS L1000 CMAP CRISPR Knockout Consensus Signatures
Description: low density lipoprotein receptor class A domain containing 3.  (NCBI Entrez Gene Database, 143458)
Link: https://ncbi.nlm.nih.gov/gene/143458
Set type: gene perturbation
Association: gene-gene associations by differential expression of gene A following perturbation of gene B
Measurement: gene expression by L1000 assay

Increased expression (249):
RPS4Y1, PRDX2, NUSAP1, CXCL14, COMP, ALDH7A1, HOXC6, ASPN, LOXL1, LYZ, SLC37A4, ZBTB18, IMPA2, HMGB2, TMT1A, TACC3, COL10A1, GREM1, THAP12, INSIG1, AKR7A2, LOX, DCXR, ANPEP, SERPINF1,
VCAM1, DDAH1, RPA3, GSTA1, GNAS, DCPH1, AKR7A3, DACH1, TPSAB1, FASN, CPVL, SLC6A8, FSTL1, GOLGA8A, PHACTR2, SPINK1, NRGN, UBE2S, CILP, UGT2B15, SPON2, ZBTB20, RAPSN, REG3A, PRC1,
TMSB15A, PDZK1, LSM5, ARHGAP29, TYMS, GAMT, FGFR3, CD302, RUFY3, F13A1, PDGFRL, ZMIZ1, CCP110, LY6E, RAMP1, FIS1, SLC3A1, CCL19, PLOD2, TFF3, POSTN, GATM, PLXNC1, RACGAP1, PCLAF,
CRY1, SKIC2, MYBL1, GAS1, PDLIM3, MFAP5, MAP7, PBLD, PAN2, CEL, CCDC92, BAD, THBS4, ATP5MG, CD320, TMPO, PTGIS, SUB1, NPM3, DYNLT1, CA2, TARDBP, RBM3, CDC20, AKAP7,
TOB1, DUT, MSANTD2, NSD2, TMEM70, NDUFB6, PFKL, PAXIP1, PRELID3B, ARHGEF40, CKS2, DDX39A, TXLNA, CCNF, MERTK, NINJ2, ANP32E, DNMT1, TMEM176B, PROM1, FBXO5, AEBP1, FCGRT, PPP1R2, ALDH1L1,
SDC2, PPA2, HAUS3, SACS, EML3, ACAT1, PTTG1, ANXA5, PCGF3, ADAMTS3, CROCCP2, TTR, LAMP5, TOX3, GNG10, SLIT2, SKP2, BANP, GRAMD4, PNN, SLBP, LMNB2, PTP4A2, RNASE1, NHS,
ATF1, CRYL1, ATP5ME, EMP3, EVA1B, FBLN2, THOC6, AKAP8, ECT2, LGALS2, MACROH2A1, MACROD1, NUDT1, ELN, CALD1, CBX3, PBK, MAD2L1, DPYSL2, NEK2, CEP43, TRMT11, GPAA1, CDKN2A, CCNL2,
DCK, PDE10A, MELK, COL14A1, AKT1, PTPN13, PDLIM5, DGKZ, ELK3, TAGLN, KHK, HOXA10, PNISR, MAN2C1, RCN2, AMDHD2, BGN, DPM3, ALDOA, MXRA8, HMGB1, TJP2, FST, CDKN3, ELOVL6,
THY1, CDS1, FGL2, NHERF1, TIMP3, LUC7L, FARP1, NFATC3, SERPINF2, SPARC, DEGS1, PTP4A3, ISYNA1, SCD, PLSCR4, NFIB, MIR22HG, RGS5, DNAJA3, SEMA6A, FOXM1, INTS1, DBF4, P4HB, ENPEP,
UGT2B17, MPHOSPH9, N4BP2L2, PLK1, ALDH4A1, PDGFRA, HNRNPR, SREBF1, RAB20, REV3L, ATP13A3, COMMD8, CRIP2, SNRPG, S100A10, TMEM109, ALB, ITIH1, BMP4, DLGAP5, PLN, MBL2, PCYT2, RASGRP2

Decreased expression (249):
KYNU, COG7, SLPI, AKR1C2, S100P, NEBL, HSPA1A, AKR1C1, GPRC5A, ALOX5AP, H2BC5, H2AC6, KRT81, BRCA1, COCH, CDKN1A, CEACAM6, LGALS3BP, CHAC1, AIM2, TARBP1, AHNAK2, TNFSF10, ABCG2, GPM6B,
AQP3, SSBP2, MAL, POPDC3, LCN2, LAMP3, ATF3, RELB, CLDN10, AKR1B10, FOSB, KRT14, XIC, DDX11, LITAF, AVPI1, RGCC, KLK10, CYP4B1, EGR1, MYOF, SLC7A11, TM4SF1, TRIM16, ANXA1,
LAMC2, MUC16, CALB1, PPP1R15A, SIK1, TRIM29, MVP, FXYD5, RBM34, BAMBI, EIF5A, HSPH1, KRT13, CEMIP, ANKRD13C-DT, ITGB4, ZMAT3, UPK1B, LBH, SLC2A1, ITGA3, ETHE1, KLK11, SCEL, ZBED2,
CYP24A1, KRT17, SLC29A3, GABRP, UBE2L6, PRAME, SOX10, TP53I3, GCNT3, CXCL5, TNFAIP3, KIF5C, FXYD3, NPAS2, DIPK1A, ALDH5A1, AKR1B1, INAVA, TGM2, NEFH, RSL1D1, CSGALNACT1, TUBB2A, COG5, CCL20,
SLC39A8, ROBO1, KRT5, KLF5, COL4A6, IGLL1, TUBA4A, BIK, PMEPA1, ELL2, OPTN, ALDH3B1, CADM1, LARP6, TSPAN31, ATF4, SLC18A1, MAGEA3, SCNN1A, LAMB3, IFI27, ASS1, ELMO1, PRSS21, ID3,
MLPH, PRSS23, MR1, KRT6A, PLP1, CHGB, CD38, PRKCA, RTCA, KRT7, DNAJB2, TREM1, WARS1, AKR1C3, MMP10, OPN3, POLDIP2, NIPSNAP1, FOSL2, DLK1, NLRP2, HECTD3, WDR7, PTHLH, DEFB1,
SAT1, MSMB, ASNS, ZFP36, MALL, NBR1, RETREG3, DHRS9, PSAT1, RNF167, MYO5A, JUNB, GSTP1, PSAP, HACD1, ARHGEF3, NEU1, RGS20, LIMK2, CTSS, P4HA2, CRYAB, SRD5A1, IQGAP1, PHACTR4,
ZNF91, IFRD1, ALOX5, CEACAM1, HSP90AB1, MED6, HSPD1, ALCAM, STAC, OAS2, IL2RG, CSTA, PDE4D, BCL3, GDI2, STON1, RALB, OSBPL9, ISG20, WFDC1, TIPARP, TNFRSF21, PRUNE2, HSPA12A, SLC12A2,
GSDME, PEA15, HSPA8, TPM4, AP2B1, DNAJB1, TUBB2B, SERINC3, PADI2, ID1, FOLR1, SARS1, NQO1, GALC, RNASET2, CDS2, KRT15, RRAS, LZTS3, INA, CHMP4A, C14orf132, PLIN3, BAX, FOXO1,
TGFBI, MME, TFDP2, CNOT4, VLDLR, CXCL8, PFKFB3, SYT17, HSP90AA1, H2BC21, EPAS1, DCBLD2, CXCL1, TIMM22, ABLIM1, YPEL5, PTPN7, OLFML2A, ABHD4, SH3GL2, LRP4, BCL2A1, IL10RB, SP100
